# KDM7A

Organism: Homo sapiens
Source: CM4AI KOLF21J CRISPRi Gene Perturbation Atlas, Harmonizome

Up-regulated genes (207):
ABCA8, ABHD1, ACOT12, ADAM12, ADCY5, ADGRE3, ADH1B, ALOX15, AMPD1, ANGPTL3, ANP32B, ANXA2R, APLNR, APOBEC3H, AQP8, ARHGAP20, ASB10, ATP13A5, BAHCC1, BANF2, BEST3, BTBD16, BTNL2, C1orf146, C2CD4A,
CACNG3, CALCA, CALML4, CARD6, CARS1, CCDC124, CCDC172, CCDC40, CCDC7, CCL27, CD1D, CD70, CD93, CELA1, CFAP99, CHRNA1, CIDEC, CIMIP3, CIMIP4, CLDN34, CLEC6A, CLSTN1, CPA2, CPA5, CPED1,
CPSF4L, CRYBB3, CTAGE6, CXCR5, CYP1A1, DALRD3, DCT, DIABLO, DNAAF6, DNAH10, DOCK4, DYNLRB2, EDAR, ELAVL4, EWSR1, EXTL2, FAM187B, FAM81B, FANCI, FCN1, FETUB, FGF21, FKBP14, FKBP1C, FMNL3,
FOSB, GDF7, GGT5, GJC2, GJD2, GK3, GLOD5, GLYAT, GLYATL1B, GPR12, GPR52, GRIN3A, GRK7, GSTCD, GYPB, H1-3, HEPACAM, HHLA2, HNMT, IGFL3, IL2RG, IL6, INHBE, ISLR, ITFG1,
ITGAL, ITGAM, ITGB2, ITGB7, KCNE1, KLK3, LAMB3, LAMP5, LGALS9C, LHX1, LILRB3, LMOD3, LOC124906892, LRRC32, LRRC70, LRRC74A, MAEL, MAG, MAPK11, MB, MBOAT2, MC5R, MCUB, MEIOSIN, MIP,
MOS, MTURN, MYO1D, NEU3, NKAIN3, NLRP5, NOTCH2NLB, NPIPA8, NYX, OLAH, OR2A25, OR2AJ1, OR51I1, OR52P1, OR5AN1, OR5V1, OSGIN1, OTOP3, PGAP4, PID1, PKP4, PLA2G5, POMT1, PSMA8, PVRIG,
RBSN, REELD1, RGS8, RHOXF2, RPA4, SCML4, SCN3A, SERPINA11, SIX6, SKOR1, SLC16A13, SLC22A11, SLC25A4, SLC26A5, SLCO2B1, SMC3, SMIM45, SMS, SP6, SPDEF, SPDYE6, SSX5, STING1, SULT1B1, SUPV3L1,
TBC1D21, TEX26, TEX53, TLR6, TMEM119, TMEM132D, TMEM213, TMEM225B, TMPRSS12, TMSB4X, TNFSF15, TRIM7, TRPM5, TRPM8, TSGA13, TTC39C, TUBAL3, UBA6, ULBP1, VILL, VSTM1, WFDC1, YIPF7, ZC3H11B, ZCCHC12,
ZNF292, ZNF366, ZNF644, ZNF791, ZNF888, ZPLD1, ZSWIM2
